# CPC006 HCC15 6H-rapamycin-11.1

Organism: Homo sapiens
Source: Enrichr library LINCS L1000 Chem Pert
Set type: genes differentially expressed after treatment with a drug or compound
Resource: https://clue.io/

Up-regulated or higher (71):
ABI2, ACD, ANGEL2, ANK1, CEP72, CLIP1, DBI, DNM1L, DNMT1, DTX2, EPOR, FBXO7, FEZ2, GAPDH, GCLC, GRIN1, HMBS, HSPA1L, HUNK, HUS1, IDH3A, IER3IP1, IFT81, JAG1, JAG2,
KBTBD2, KCND3, KCNK5, KDM4A, KIRREL1, LAMP2, LETM1, LOC100507009, LOC145678, LSM14A, MAP7D1, MARS1, MLEC, MOG, NPEPL1, NPHP4, NPRL3, NR4A3, ORC1, P2RY13, PKLR, PMEPA1, PPP1R14B, PRPF4, PRR14,
PTPRB, RACGAP1, REEP4, RELB, RREB1, SFRP1, SOS2, SYNRG, TANC2, TAPBPL, TAX1BP1, TCTN1, TDRD3, TIMP3, TM2D3, TXNRD1, UBR7, VEGFA, WNT7A, WSB2, YIPF1

Down-regulated or lower (39):
- ACTL8 (actin like 8)
- AQP1 (aquaporin 1 (Colton blood group))
- ARFRP1 (ARF related protein 1)
- ARHGAP25 (Rho GTPase activating protein 25)
- ARPC4 (actin related protein 2/3 complex subunit 4)
- ASAP3 (ArfGAP with SH3 domain, ankyrin repeat and PH domain 3)
- ATXN7L1 (ataxin 7 like 1)
- BCR (BCR activator of RhoGEF and GTPase)
- BTC (betacellulin)
- C2 (complement C2)
- CACNA1I (calcium voltage-gated channel subunit alpha1 I)
- CASP10 (caspase 10)
- CCL19 (C-C motif chemokine ligand 19)
- CDKN2A (cyclin dependent kinase inhibitor 2A)
- CHRNB1 (cholinergic receptor nicotinic beta 1 subunit)
- CIB2 (calcium and integrin binding family member 2)
- CLDN7 (claudin 7)
- CPNE6 (copine 6)
- CPS1 (carbamoyl-phosphate synthase 1)
- CPS1-IT1 (CPS1 intronic transcript 1)
- DCAF8 (DDB1 and CUL4 associated factor 8)
- DHRS2 (dehydrogenase/reductase 2)
- DKK3 (dickkopf Wnt signaling pathway inhibitor 3)
- EPB41L2 (erythrocyte membrane protein band 4.1 like 2)
- ERAP1 (endoplasmic reticulum aminopeptidase 1)
- ETS2 (ETS proto-oncogene 2, transcription factor)
- FAM120A (family with sequence similarity 120 member A)
- FBRS (fibrosin)
- GAST (gastrin)
- GATA3 (GATA binding protein 3)
- GHITM (growth hormone inducible transmembrane protein)
- GTSE1 (G2 and S-phase expressed 1)
- GYPA (glycophorin A (MNS blood group))
- HCG4 (HLA complex group 4)
- MAPK13 (mitogen-activated protein kinase 13)
- PDLIM1 (PDZ and LIM domain 1)
- RAE1 (ribonucleic acid export 1)
- ZNF839 (zinc finger protein 839)
- ZYX (zyxin)
